CPC006 HA1E 24H-sirolimus-10.0
Homo sapiens, Enrichr library LINCS L1000 Chem Pert

Set type: genes differentially expressed after treatment with a drug or compound
Resource: https://clue.io/

Up-regulated or higher (95):
- ABHD2 (abhydrolase domain containing 2, acylglycerol lipase)
- ACTG1 (actin gamma 1)
- ADCYAP1 (adenylate cyclase activating polypeptide 1)
- ADRA1A (adrenoceptor alpha 1A)
- AGPAT2 (1-acylglycerol-3-phosphate O-acyltransferase 2)
- ANKRD12 (ankyrin repeat domain 12)
- APOBEC3G (apolipoprotein B mRNA editing enzyme catalytic subunit 3G)
- APOE (apolipoprotein E)
- ARF6 (ARF GTPase 6)
- ATP1B1 (ATPase Na+/K+ transporting subunit beta 1)
- ATRAID (all-trans retinoic acid induced differentiation factor)
- BCL2L10 (BCL2 like 10)
- BRCA2 (BRCA2 DNA repair associated)
- BSPRY (B-box and SPRY domain containing)
- BTF3P11 (basic transcription factor 3 pseudogene 11)
- CA4 (carbonic anhydrase 4)
- CACNA1G (calcium voltage-gated channel subunit alpha1 G)
- CASP6 (caspase 6)
- CCDC144A (coiled-coil domain containing 144A)
- CCL25 (C-C motif chemokine ligand 25)
- CD209 (CD209 molecule)
- CD81 (CD81 molecule)
- CDH3 (cadherin 3)
- CEP97 (centrosomal protein 97)
- CFDP1 (chromatin remodeling protein CFDP1)
- CFH (complement factor H)
- CGGBP1 (CGG triplet repeat binding protein 1)
- CHIT1 (chitinase 1)
- CLN3 (CLN3 lysosomal/endosomal transmembrane protein, battenin)
- COL1A1 (collagen type I alpha 1 chain)
- COMMD4 (COMM domain containing 4)
- CRELD2 (CRELD disulfide isomerase 2)
- CTF1 (cardiotrophin 1)
- DDX18 (DEAD-box helicase 18)
- DICER1 (dicer 1, ribonuclease III)
- DPM2 (dolichyl-phosphate mannosyltransferase subunit 2, regulatory)
- DST (dystonin)
- DTL (denticleless E3 ubiquitin protein ligase adapter)
- ELP4 (elongator acetyltransferase complex subunit 4)
- EOLA1 (endothelium and lymphocyte associated ASCH domain 1)
- EP300 (EP300 lysine acetyltransferase)
- EPS8 (EGFR pathway substrate 8, signaling adaptor)
- ERLIN1 (ER lipid raft associated 1)
- FAM234B (family with sequence similarity 234 member B)
- FAM50A (family with sequence similarity 50 member A)
- FN1 (fibronectin 1)
- FOXC2 (forkhead box C2)
- FRS2 (fibroblast growth factor receptor substrate 2)
- FUS (FUS DNA/RNA binding protein)
- FUT1 (fucosyltransferase 1 (H blood group))
- GAPDH (glyceraldehyde-3-phosphate dehydrogenase)
- GTPBP1 (GTP binding protein 1)
- GTSE1 (G2 and S-phase expressed 1)
- HDAC6 (histone deacetylase 6)
- HIF1A (hypoxia inducible factor 1 subunit alpha)
- HSP90B1 (heat shock protein 90 beta family member 1)
- HSPH1 (heat shock protein family H (Hsp110) member 1)
- IGHM (immunoglobulin heavy constant mu)
- INO80B (INO80 complex subunit B)
- INVS (inversin)
- ITGB3 (integrin subunit beta 3)
- JAK3 (Janus kinase 3)
- LHX1 (LIM homeobox 1)
- LIMK2 (LIM domain kinase 2)
- LIN7A (lin-7 cell polarity scaffold A)
- MAGOHB (mago homolog B, exon junction complex subunit)
- MAPRE3 (microtubule associated protein RP/EB family member 3)
- MELK (maternal embryonic leucine zipper kinase)
- MPC2 (mitochondrial pyruvate carrier 2)
- NOSIP (nitric oxide synthase interacting protein)
- NPBWR2 (neuropeptides B and W receptor 2)
- NR2F6 (nuclear receptor subfamily 2 group F member 6)
- NREP (neuronal regeneration related protein)
- NTRK2 (neurotrophic receptor tyrosine kinase 2)
- OSBPL7 (oxysterol binding protein like 7)
- PACC1 (proton activated chloride channel 1)
- PLPBP (pyridoxal phosphate binding protein)
- PLS1 (plastin 1)
- PMAIP1 (phorbol-12-myristate-13-acetate-induced protein 1)
- PMM2 (phosphomannomutase 2)
- PMP22 (peripheral myelin protein 22)
- PMPCA (peptidase, mitochondrial processing subunit alpha)
- PNLIPRP2 (pancreatic lipase related protein 2 (gene/pseudogene))
- PTK2B (protein tyrosine kinase 2 beta)
- RBFOX1 (RNA binding fox-1 homolog 1)
- RHO (rhodopsin)
- RNF34 (ring finger protein 34)
- SCCPDH (saccharopine dehydrogenase (putative))
- SMC1A (structural maintenance of chromosomes 1A)
- ST3GAL6 (ST3 beta-galactoside alpha-2,3-sialyltransferase 6)
- SYNGR3 (synaptogyrin 3)
- TATDN2 (TatD DNase domain containing 2)
- TBC1D1 (TBC1 domain family member 1)
- TRAP1 (TNF receptor associated protein 1)
- ZNF586 (zinc finger protein 586)

Down-regulated or lower (136):
- ARID5B (AT-rich interaction domain 5B)
- PPIL2 (peptidylprolyl isomerase like 2)
- RECK (reversion inducing cysteine rich protein with kazal motifs)
- OXCT1 (3-oxoacid CoA-transferase 1)
- CR2 (complement C3d receptor 2)
- CHML (CHM like Rab escort protein)
- ABCC6 (ATP binding cassette subfamily C member 6)
- DNAH6 (dynein axonemal heavy chain 6)
- ARL1 (ARF like GTPase 1)
- CD47 (CD47 molecule)
- HNRNPL (heterogeneous nuclear ribonucleoprotein L)
- GHR (growth hormone receptor)
- SLC2A6 (solute carrier family 2 member 6)
- RREB1 (ras responsive element binding protein 1)
- CIZ1 (CDKN1A interacting zinc finger protein 1)
- MYO10 (myosin X)
- CTDSP2 (CTD small phosphatase 2)
- JMJD7 (jumonji domain containing 7)
- APC2 (APC regulator of Wnt signaling pathway 2)
- TEAD3 (TEA domain transcription factor 3)
- FGA (fibrinogen alpha chain)
- DCAF11 (DDB1 and CUL4 associated factor 11)
- CLTA (clathrin light chain A)
- RBCK1 (RANBP2-type and C3HC4-type zinc finger containing 1)
- CDKN2D (cyclin dependent kinase inhibitor 2D)
- ARHGAP28 (Rho GTPase activating protein 28)
- OGFRL1 (opioid growth factor receptor like 1)
- XBP1 (X-box binding protein 1)
- COPZ1 (coat protein complex I subunit zeta 1)
- CDK16 (cyclin dependent kinase 16)
- TMED10 (transmembrane p24 trafficking protein 10)
- CDC14B (cell division cycle 14B)
- NAXD (NAD(P)HX dehydratase)
- ODR4 (odr-4 GPCR localization factor homolog)
- STAT5B (signal transducer and activator of transcription 5B)
- GET1 (guided entry of tail-anchored proteins factor 1)
- NUP188 (nucleoporin 188)
- GNAT1 (G protein subunit alpha transducin 1)
- CCND2 (cyclin D2)
- NOTCH1 (notch receptor 1)
- ACKR4 (atypical chemokine receptor 4)
- COCH (cochlin)
- WSB2 (WD repeat and SOCS box containing 2)
- PGAP4 (post-GPI attachment to proteins GalNAc transferase 4)
- ABCA6 (ATP binding cassette subfamily A member 6)
- ABCA5 (ATP binding cassette subfamily A member 5)
- HAUS7 (HAUS augmin like complex subunit 7)
- DFFB (DNA fragmentation factor subunit beta)
- APOA1 (apolipoprotein A1)
- GADD45B (growth arrest and DNA damage inducible beta)
- NUP133 (nucleoporin 133)
- LHFPL6 (LHFPL tetraspan subfamily member 6)
- ASMT (acetylserotonin O-methyltransferase)
- CD28 (CD28 molecule)
- CBFA2T2 (CBFA2/RUNX1 partner transcriptional co-repressor 2)
- NKAPD1 (NKAP domain containing 1)
- P4HA2 (prolyl 4-hydroxylase subunit alpha 2)
- NPAS2 (neuronal PAS domain protein 2)
- KRT31 (keratin 31)
- GMNN (geminin DNA replication inhibitor)
- ERAL1 (Era like 12S mitochondrial rRNA chaperone 1)
- MIF (macrophage migration inhibitory factor)
- IDH3A (isocitrate dehydrogenase (NAD(+)) 3 catalytic subunit alpha)
- SIKE1 (suppressor of IKBKE 1)
- TRAPPC3 (trafficking protein particle complex subunit 3)
- ADSL (adenylosuccinate lyase)
- LOXL3 (lysyl oxidase like 3)
- RSRP1 (arginine and serine rich protein 1)
- AKR7A2 (aldo-keto reductase family 7 member A2)
- ATXN10 (ataxin 10)
- EID1 (EP300 interacting inhibitor of differentiation 1)
- NPEPL1 (aminopeptidase like 1)
- FAIM (Fas apoptotic inhibitory molecule)
- GTF2E2 (general transcription factor IIE subunit 2)
- EIF4E (eukaryotic translation initiation factor 4E)
- TP53BP1 (tumor protein p53 binding protein 1)
- EPS8L2 (EPS8 signaling adaptor L2)
- SPAG7 (sperm associated antigen 7)
- RPA1 (replication protein A1)
- ARHGAP35 (Rho GTPase activating protein 35)
- DOK4 (docking protein 4)
- AKT1 (AKT serine/threonine kinase 1)
- REEP4 (receptor accessory protein 4)
- SLC25A13 (solute carrier family 25 member 13)
- CA12 (carbonic anhydrase 12)
- BCLAF1 (BCL2 associated transcription factor 1)
- DPYD (dihydropyrimidine dehydrogenase)
- ATP5PF (ATP synthase peripheral stalk subunit F6)
- MAPKAPK2 (MAPK activated protein kinase 2)
- PTPRC (protein tyrosine phosphatase receptor type C)
- P2RY14 (purinergic receptor P2Y14)
- IDH3G (isocitrate dehydrogenase (NAD(+)) 3 non-catalytic subunit gamma)
- SSBP2 (single stranded DNA binding protein 2)
- DCK (deoxycytidine kinase)
- CCNC (cyclin C)
- FLJ42627 (uncharacterized LOC645644)
- GTF2A1 (general transcription factor IIA subunit 1)
- ALPL (alkaline phosphatase, biomineralization associated)
- COPS8 (COP9 signalosome subunit 8)
- ID4 (inhibitor of DNA binding 4)
- KIR2DS5 (killer cell immunoglobulin like receptor, two Ig domains and short cytoplasmic tail 5)
- IGFALS (insulin like growth factor binding protein acid labile subunit)
- TGM4 (transglutaminase 4)
- WWC2 (WW and C2 domain containing 2)
- CPA2 (carboxypeptidase A2)
- WNT7A (Wnt family member 7A)
- GRN (granulin precursor)
- EPM2A (EPM2A glucan phosphatase, laforin)
- ASS1 (argininosuccinate synthase 1)
- NPR2 (natriuretic peptide receptor 2)
- CD40 (CD40 molecule)
- TLCD3A (TLC domain containing 3A)
- CCDC88A (coiled-coil and HOOK domain protein 88A)
- BMP1 (bone morphogenetic protein 1)
- PIERCE1 (piercer of microtubule wall 1)
- AKR1C1 (aldo-keto reductase family 1 member C1)
- CCL18 (C-C motif chemokine ligand 18)
- INTS9 (integrator complex subunit 9)
- PKLR (pyruvate kinase L/R)
- ERAP1 (endoplasmic reticulum aminopeptidase 1)
- F7 (coagulation factor VII)
- BATF (basic leucine zipper ATF-like transcription factor)
- GOLPH3 (golgi phosphoprotein 3)
- PHC1 (polyhomeotic homolog 1)
- TCP11L1 (t-complex 11 like 1)
- COX7C (cytochrome c oxidase subunit 7C)
- DNAH3 (dynein axonemal heavy chain 3)
- YRDC (yrdC N6-threonylcarbamoyltransferase domain containing)
- CTDSPL (CTD small phosphatase like)
- C14orf93 (chromosome 14 open reading frame 93)
- ESRRA (estrogen related receptor alpha)
- DNTTIP2 (deoxynucleotidyltransferase terminal interacting protein 2)
- TENT4A (terminal nucleotidyltransferase 4A)
- KCNJ12 (potassium inwardly rectifying channel subfamily J member 12)
- PDE4DIP (phosphodiesterase 4D interacting protein)
- FLAD1 (flavin adenine dinucleotide synthetase 1)
